# Ulk1 knockout mouse GSE60778 sample 1965

Organism: Mus musculus
Source: Enrichr library Gene Perturbations from GEO
Set type: genes differentially expressed after knockdown, knockout, mutation or overexpression of the named gene
Resource: http://www.ncbi.nlm.nih.gov/geo/

Up-regulated or higher (349):
A730054J21Rik, Tshz3, Hoxd10, Ccn2, Fabp3, Ccl5, Nectin2, Ddit4, Tsc22d1, Oas1g, Zfp985, Ankrd1, Irgm2, Gspt2, 1700123O20Rik, Hoxd13, Cish, Zfp362, Rassf3, Itga5, Uap1l1, Mid1ip1, Ly6e, Pcgf5, Selenow,
Tns1, S100a10, Armcx1, Fstl1, Rras, Maml2, Bex2, Nrbp2, Rsad2, Mylk, Cxcl10, Cdr2, Psma8, R3hcc1, Mcm6, Renbp, Mgll, Plagl2, Socs2, Adgrl1, Iffo2, Fat1, Uap1, Hlx, Sspn,
Cd151, Tpbg, Hdac7, Efnb1, Edn1, Tgfb3, Nbdy, Thap4, Wwc1, Lima1, Apobr, Mgst3, Pja1, Lxn, Anxa1, Pttg1, Ccdc68, Prrc2a, Zeb1os1, Nid2, Shroom2, Rpp14, Efna5, Maged2, Tnfaip3,
Adgre5, Serpina3g, Adgra3, Cd81, Mical2, Igf2r, Cops8, Agrn, Slc4a1ap, Pkp2, Sbk1, Apol9b, Samd9l, Ly6c1, mt-Co2, Chac1, Fhl1, Gdpd5, Pdpn, Igf2bp3, Isg15, Lgals3bp, Sh3kbp1, Clic1, Lasp1,
Pdgfrb, Itih2, Pip4p1, Tomm7, Dusp6, Syde1, Myl9, H19, Cdkn2a, Bst2, Lama5, Crabp2, Bex3, Ralyl, Irak2, Slc24a3, Schip1, Bhlhb9, Myadm, Irgm1, Thbs1, Hebp1, Xist, H2-T5, Zfp281,
Ripk4, Ndufa3, Trim30a, Serf2, H1f2, Tmem176b, Rgs4, Sox4, Ifit2, Apol9a, Pard6g, Lims2, Ifi27l2a, Galnt18, Rragb, Lgals9, Tspan2, Oasl2, Gpnmb, Rnpep, Pim3, Plekhg2, Farsa, Sema3f, Macc1,
Fam171b, Glipr1, Gvin1, H4c17, Lurap1l, Actn4, Ndn, Cmas, Arl5a, Dennd2a, BC031181, Krt19, Yap1, Garnl3, Cdkn1c, Ifitm3, Supt16, D0Kist3, Prkg2, Cnn2, Snx24, 4933412E12Rik, Eif4ebp1, Eif2s3x, Anxa8,
Lpar4, B3galt6, Col8a1, St6gal1, Fnbp1l, Hmgn5, Tgfb2, Akap12, Slc1a3, Gm4832, Fzd7, Tead2, Lamc1, Txnip, Etv4, Cyba, Aif1l, Npr2, Fblim1, Col4a2, Epop, Mapkapk2, Stbd1, Soat1, Arhgef28,
Hs3st1, Irx2, Rprm, S100a4, Emp1, Snx30, Elavl2, Flot1, Gata3, Rnd3, Gm7609, Pak3, Tcf7l1, Tceal9, Khdrbs3, Nrp1, Lrrc75b, Msn, Gbp3, Anxa4, Thsd1, Prnp, B3gnt5, Atf5, Fam180a,
Cavin3, Itga3, Raly, Actg2, Adm, Usp18, Tmem200b, Foxc1, Mrps6, Ptn, Pigt, Nppb, Bax, Arhgdib, Oasl1, Mx2, Srp14, Tsen34, Kif5c, Plekha2, Ebf3, Phlda1, Idh2, Irf9, Tspan6,
Antxr1, Itprip, Siglecg, Arl8a, Tspan7, Alcam, Tmem86a, Mcam, Man2a1, mt-Atp6, Gng11, Ly6a, Col4a1, Atp6v0e, Atp1b1, mt-Nd4, Kmt2d, Mgp, Cryab, H2bc7, Pawr, Acta2, Chst7, H2bc14, Col4a5,
Amotl1, Necap2, Cmpk2, Nes, Stk40, Eif2ak2, Lmcd1, Uba7, Acta1, Scarf2, Gata6, Csrnp1, Crim1, Gpt2, Llgl2, Ddit3, Chst1, Emd, Cln3, Cbr2, Csrp1, Itpr3, H4c1, Slc2a1, Rin3,
Dmrta2, Fez2, Vegfb, Herc2, Ift43, Eno3, Ass1, Pdia3, Inpp5a, Glrx, Nupr1, Neu1, H2bc11, Plaur, Sgms2, Unc5b, Ccnd1, Sox11, Fbln1, Ctsk, Wsb1, Snurf, Klf13, Nrn1, Psmb5,
Helz2, Hs6st1, Gstm2, Cdkn2b, Fhdc1, Lbh, Nedd9, Mkx, Cdc42ep3, Igtp, Foxg1, Ghr, Irx1, Dusp5, Sh3bgrl, Nrep, Tceal8, Col18a1, H2bc15, Pls3, H4c9, H2bc9, Ifit3, Washc3

Down-regulated or lower (251):
2700049A03Rik, 4930524J08Rik, Aacs, Abcb1b, Abhd1, Adamts2, Adamtsl4, Adck5, Adh7, Adi1, Adora2b, Aebp1, Ahcy, Ap1b1, Aph1b, Aqp5, Arhgef3, Arl6ip5, Arsj, Arv1, Bcl6, Bscl2, C1qtnf12, Ca12, Ca13,
Camk2n2, Camta2, Castor1, Cavin4, Cbr3, Ccdc124, Ccdc80, Ccn5, Cct6a, Cd34, Cd59a, Cdc42ep2, Cdc50a, Cep104, Cercam, Ckb, Clip4, Clmp, Coa3, Colgalt1, Cops4, Coxfa4l3, Cptp, Crabp1, Crlf1,
Csrp2, Cthrc1, Ctsc, Cxcl1, Cyb5b, Cyp1b1, Dapk2, Ddx3y, Dlk1, Dpagt1, Dram1, Dtwd1, Egr2, Eif2b1, Eif2s3y, Emb, Emilin1, Emilin2, Emp3, Eno1, Enoph1, Enpp1, Epb41l1, Erdr1x, Erg28,
Esm1, Exosc4, Fam110c, Fam20a, Fam216a, Fcgrt, Fgf7, Fkbp11, Fndc10, Fntb, Fos, Foxd1, Foxq1, FUT10, Galk1, Galnt10, Gas7, Gdnf, Gjb2, Gjb3, Gltp, Gnb2, Gpr176, Gprc5a, Gpx7,
Gtf2h4, Haus1, Hey1, Hmgcl, Hoxa5, Hoxa7, Hoxc10, Hoxc6, Hoxc9, Htra1, Dap, Igfbp5, Il13ra1, Il17rc, Il1rl1, Ints1, Irx3, Isy1, Klhdc4, Klra20, Klra4, Kntc1, Lgals3, Lhfpl2, Lrba,
Lrrc15, Lrrc17, Lrrc8d, Mak16, Man2b1, Mast3, Mdh2, Medag, Meis2, Mmp2, Mmp23, Mns1, Mogs, Mrgprf, Mrps17, Mrps24, Mt2, Naa10, Nfatc4, Nipal1, Noazfp, Arc, Nt5e, Nudt9, Nup205,
Osr1, P4ha2, P4hb, Pals2, Pbk, Pclaf, Pcolce, Pdf, Pdgfra, Pdlim4, Pds5b, Phf19, Pitx1, Plpp3, Polrmt, Pop5, Prdx2, Prdx3, Pkd2, Prl2c2, Prl2c3, Prl2c4, Pros1, Prpsap1, Prr7,
Psmd8, Ptgis, Ptgr3, Pttg1ip, Ptx3, Rab15, Rab32, Raet1b, Rbbp9, Rbp1, Retsat, Rhou, Rnf166, Rpl39l, Rplp0, Sav1, Scoc, Sdk1, Setd6, Sgcb, Sgk1, Sgpp1, Shox2, Shroom1, Sim2,
Slc48a1, Slc75a1, Slc8b1, Slco4a1, Snca, Snhg18, Snx6, Socs3, Sox2, Sox21, Sox9, Sparc, Stimate, Stmn2, Stx18, Sugp2, Sumf2, Tbx4, Me1, Tcf19, Tfap2a, Tgfb1, Thbs2, Timp1, Tle5,
Tlr2, Tmbim6, Tmem223, Tmem70, Tnfaip2, Tnfrsf11b, Ttc27, Tubg1, Ube3d, Uchl1, Ufsp2, Ulk1, Ulk2, Uqcrc1, Uso1, Vasn, Vps18, Vps35, Wasf1, Wdr46, Wdr83os, Wnt10a, Xtbd1, Zdhhc4, Zfp36l1,
Zng1

Study: GSE60778
